6hr galactosamine (part 2 of 2)
Rattus norvegicus, Enrichr library TG GATES 2020

Set type: genes differentially expressed in rat or human cells and tissues after a compound
Resource: https://toxico.nibiohn.go.jp/english/

Genes, continued:
Mrpl34, Mrpl41, Mrpl47, Mrpl51, Mrpl52, Mrps17, Mrps18c, Mrps27, Mrs2, Mrto4, Ms4a6a, Msantd4, Msh2, Msi2, Msn, Mss51, Mst1, Mt2, Mta3, Mtap, MTERF1A, Mterf3, Mterf4, Mtf1, Mtf2,
Mtfmt, Mtfp1, Mthfd2l, Mthfr, Mthfsd, Mtmr10, Mtmr14, Mtmr3, Mtmr4, Mtmr7, Mtor, Mtrex, Mtrf1l, Mtss1, Mtus1, Muc5b, Mxd4, Mybl1, Mycbp2, Myh11, Myl9, Myo18a, Myo1g, Myo5b, Myo9a,
Myof, Myorg, Myrf, Mysm1, N4bp2, N4bp2l1, N4bp2l2, Naa12, Naa16, Naa30, Naa35, Naa40, Nacc2, Nadsyn1, Nae1, Nagk, Nags, Nanp, Nap1l1, Nap1l3, Nap1l4, Napsa, Narf, Nars1, Nasp,
Nat2, Nat8, Nat8f4, Nat9, Nav2, Ncbp1, Ncbp3, Ncdn, Ncf4, Nck1, Ncoa1, Ncoa4, Ncoa5, Ncoa6, Ncoa7, Ncor2, Ndel1, Ndrg1, Ndst2, Ndufaf7, Ndufv3, Nedd4l, Cdk8, Nedd9, Nek9,
Nelfa, Nemf, Neo1, Net1, Nfam1, Nfatc1, Nfatc3, Nfe2, Nfe2l2, Nfia, Nfkb1, Nfkb2, Nfkbib, Nfkbid, Nfkbiz, Nfu1, Nfx1, Ngrn, Nhej1, Nherf1, Nhlrc2, Nid2, Nifk, Nim1k, Nipbl,
Nipsnap2, Nkap, Nkg7, Nkiras1, Nktr, Ttf1, Nlgn3, Nlk, Nmd3, Nme1, Nme6, Nme7, Nmi, Nmnat1, Nmnat3, Nmral1, Nmrk1, Nmur2, Nnmt, Noa1, Noc4l, Nol11, Nol8, Nop9, Nosip,
Notch3, Notch4, Npas2, Npat, Slc66a1, Slc66a2, Npdc1, Nr0b2, Nr1d1, Nr1d2, Nr1h2, Nr1h4, Nr2c1, Nr2f2, Nr2f6, Nr3c1, Nr3c2, Nr4a1, Nr4a3, Nr5a2, Nrarp, Nrbp2, Nrf1, Nrg1, Nrip3,
Nrp2, Nrros, Nsd1, Nsfl1c, Nsmce2, Nsmce3, Nsmf, Nsrp1, Nsun4, Nt5dc1, Nt5e, Ntmt1, Nudt12, Nudt22, Nudt4, Nudt6, Nuf2, Nufip1, Nufip2, Numa1, Numb, Numbl, Nup153, Nup155, Nup35,
Nup43, Nup58, Nup62, Nup98, Nxf1, Oaf, Oard1, Oasl2, Obi1, Ociad2, Ocln, Oga, Ogt, Olfm1, Olfml2b, Olr1, Olr59, Oma1, Onecut2, Opa3, Optn, Orai1, Orai2, Orai3, Orc4,
Osbpl11, Oser1, Osgin1, Osm, Otub2, Otud4, Otud7b, Oxld1, Oxsm, P2rx7, P2ry1, P2ry10b, P2ry2, P2ry4, P3h2, Pabir1, Pabpc1l2a, Pabpn1, Pacsin2, Pacsin3, Paf1, Pafah1b1, Pafah1b2, Pafah1b3, Paip1,
Pald1, Palld, Palm2akap2, Palmd, Pals1, Pamr1, Pank2, Pank3, Papolg, Paqr7, Pard3, Pard6b, Parg, Parp16, Parp2, Parp6, Parp8, Parva, Patj, Pawr, Pbk, Pbrm1, Pcbp1, Pcbp2, Pcf11,
Pcgf6, Pck1, Pclaf, Pcm1, Pcmtd1, Pcmtd2, Pcna, Pcnp, Pcnx4, Pcsk5, Pcsk9, Pctp, Pdcd10, Pdcd2, Pdcd2l, Pdcd4, Pdcd7, Pdcl3, Pde3b, Pde4dip, Pdgfra, Pdia5, Pdlim2, Pdlim5, Pdp1,
Pdp2, Pdpk1, Pdss2, Pdzd8, Pdzrn3, Pea15, Pecam1, Peli1, Pelo, Perm1, Pex13, Pex14, Pex16, Pex19, Pex26, Pex39, Pex5l, Pfdn2, Pfkfb3, Pfkl, Pfkp, Pgap1, Pgcka1, Pglyrp1, Pgm2l1,
Pgp, Phactr4, Phaf1, Phax, Phf13, Phf14, Phf20, Phf20l1, Phf23, Phf3, Phf6, Phf8, Phkb, Phlda3, Phldb2, Phlpp1, Phospho2, Phrf1, Pias1, Pias3, Pias4, Piezo1, Pigc, Pigo, Pigp,
Pih1d1, Pik3c3, Pik3cb, Pik3r2, Pik3r4, Pim3, Pip4p1, Pja2, Pkdcc, Pkia, Pkig, Pkn1, Pkn2, Pkp2, Pla1a, Pla2g12a, Pla2g15, Pla2r1, Plau, Plaur, Plcb1, Plcd1, Plce1, Plcl1, Plcxd2,
Plec, Plek, Plekha5, Plekha6, Plekha8, Plekhb1, Plekhf1, Plekhg3, Plekhh1, Plekhm1, Plet1, Plin2, Plin3, Plod2, Plpp3, Plpp6, Plpp7, Plppr3, Plrg1, Pls3, Plscr1, Plscr2, Plxna2, Pmepa1, Pmf1,
Pmm2, Pms1, Pmvk, Pnisr, Pnkp, Pnn, Pnpla3, Pnrc1, Poc5, Poglut3, Pogz, Pola2, Pold3, Polg2, Polr1b, Polr1c, Polr1h, Polr2a, Polr2d, Polr3a, Polr3f, Polr3g, Pom121, Pomgnt2, Pomk,
Pop7, Pou6f1, Ppan, Ppara, Ppard, Ppargc1b, Ppat, Ppcs, Ppfibp2, Ppic, Ppih, Ppil4, Ppm1b, Ppm1d, Ppm1h, Ppme1, Ppp1r10, Ppp1r13b, Ppp1r14a, Ppp1r15b, Ppp1r18, Ppp1r21, Ppp1r26, Ppp1r37, Ppp1r3b,
Ppp1r8, Ppp1r9b, Ppp2r2a, Ppp2r2b, Ppp2r2d, Ppp2r3b, Ppp2r5c, Ppp2r5e, Ppp4r2, Ppp4r3a, Ppp6r3, Pptc7, Ppwd1, Pqbp1, Praf2, Prap1, Prcc, Prdm10, Prdm2, Preb, Prf1, Prkaa1, Prkab1, Prkaca, Prkag2,
Prkcd, Prkch, Prkd3, Prmt2ip, Prmt9, Procr, Prodh1, Prorp, Prorsd1, Proser1, Proser2, Prox1, Prpf18, Prpf3, Prpf4, Prpf40a, Prpf4b, Prpf6, Prps1, Prr12, Prr14l, Prr5, Prr5l, Prrc1, Prrc2a,
Prrc2c, PRSS43, Prss45, Prxl2c, Psd3, Psen2, Psip1, Pskh1, Psmb9, Psmc2, Psmc3, Psmc6, Psmd1, Psmd11, Psmd12, Psmd14, Psmd4, Psmd5, Psme3ip1, Psme4, Psmf1, Psmg2, Psmg3, Psph, Pstpip1,
Ptafr, Ptar1, Ptbp1, Ptbp3, Ptcd1, Ptger2, Ptger4, Ptgfr, Ptgr2, Pth1r, Ptk2b, Ptpdc1, Ptpn1, Ptpn14, Ptpn21, Ptpn3, Ptpn4, Ptpn7, Ptprc, Ptprd, Ptpre, Ptprj, Ptprk, Ptpro, Ptrh2,
Pts, Pttg1, Puf60, Pum1, Pum2, Pus3, Pxdc1, Pxk, Pxmp4, Pxylp1, Pycr3, Pygo2, Qng1, Rab11fip1, Rab11fip3, Rab11fip4, Rab11fip5, Rab17, Rab22a, Rab27a, Rab30, Rab31, Rab32, Rab33b, Rab34,
Rab35, Rab3ip, Rab40b, Rab40c, Rab4a, Rab5b, Rab5if, Rab7b, Rab8b, Rab9a, Rabep2, Rabgap1, Rabgef1, Rabggta, Rabl3, Rac2, Rad17, Rad23b, Rad50, Rad51c, Rad52, Rae1, Raf1, Ralgapb, Ralgds,
Ralgps2, Ramp2, Ranbp10, Ranbp2, Ranbp3, Ranbp6, Rap1gap2, Rap2c, Rapgef4, Rapgef5, Raph1, Rarb, Rars1, Rars2, Rasa3, Rasa4, Rasgrp1, Rasip1, Rassf1, Rassf4, Rassf7, Rassf8, Rb1, Rb1cc1, Rbbp5,
Rbbp6, Rbis, Rbm10, RBM12B1, Rbm14, Rbm15, Rbm27, Rbm33, Rbm34, Rbm42, Rbm47, Rbm48, Rbm4b, Rbm5, Rbm6, Rbm7, Rbms3, Rbmxl1, Rbp3, Rbpj, Rbpms, Rbsn, Rbx1, Rc3h1, Rcan1,
Rcan2, Rcbtb2, Rchy1, Rcl1, Rcn1, Rcor1, Rdh14, Rdx, Reck, Reep4, Relb, Rell1, Relt, Repin1, Reps1, Rere, Retreg1, Retreg3, Retsat, Rev3l, Rexo2, Rfc2, Rfc3, Rfc4, Rfc5,
Rffl, Rftn1, Rfwd3, Rfx3, Rfx7, Rfxap, RGD1311745, RGD1559600, Rgs19, Rgs4, Rhbdf1, Rhbdf2, Rhob, Rhobtb1, Rhobtb3, Rhoc, Rhof, Rhoh, Rhoj, Rhot1, Rhpn2, Ribc1, Rictor, Rif1, Rimoc1,
Rin3, Riok1, Riok2, Riox1, Ripk1, Ripk2, Ripk3, Ripk4, Ripply1, Rita1, Rlf, Rmp24, Rnase1l2, Rnaseh1, Rnd3, Rnf103, Rnf111, Rnf113a2, Rnf122, Rnf123, Rnf138, Rnf139, Rnf144a, Rnf144b, Rnf146,
Rnf152, Rnf166, Rnf168, Rnf169, Rnf185, Rnf19a, Rnf213, Rnf216, Rnf217, Rnf25, Rnf34, Rnf39, Rnf4, Rnf6, Rnmt, Rock2, Rpa1, Rpain, Rpap2, Rpp14, Rpp25l, Rpp38, Rpp40, Rprd1b, Rps6ka1,
Rps6ka3, Rps6ka5, Rps6kc1, Rptor, Rpusd3, Rad1, Rraga, Rragc, Rreb1, Rrm1, Rrs1, Rrs1-ps9, Rsad2, Rsf1, Rspo3, Rspry1, Rsrc1, Rsrc2, RT1-CE1, RT1-CE5, RT1-Db1, RT1-N3, Rtca, Rtf1, Rtl6,
Rtn4, Rtn4rl1, Rtn4rl2, Rtp3, Rubcn, Rundc1, Rundc3a, Runx1, Runx3, Rusc2, Rwdd3, Rxra, Rxrb, Rxrg, Rxylt1, Rybp, S100a10, S100a11, S100a4, S100a6, S100g, S100pbp, S1pr3, Saal1, Sack1h,
Safb, Sall1, Samd4b, Samd8, Samsn1, Sanbr, Sap130, Sars1, Sart3, Sash1, Sass6, Saxo6, Saysd1, Sbk1, Scaf11, Scaf4, Scaf8, Scfd2, Sclt1, Scn5a, Scnm1, Scrn2, Scrn3, Scyl2, Scyl3,
Sdc1, Sde2, Sdr39u1, Sdr42e1, Sds, Sec14l2, Sec16a, Sec16b, Sec24b, Sec24c, Sec31a, Sectm1b, Sele, Selenop, Sell, Selp, Sema4a, Sema4g, Senp2, Senp7, Sephs2, Sergef, Serpina12, Serpinb1a, Serpinb6a,
Serpinb9, Serpine1, Serpine2, Sertad2, Sertad3, Sesn1, Sesn2, Setd2, Setd5, Setdb1, Setx, Sfmbt1, Sfmbt2, Sfpq, Sfr1, Sfxn1, Sgf29, Sgk3, Sgms1, Sgsm2, Sh2b2, Sh2d4a, Sh3bp4, Sh3bp5, Sh3bp5l,
Sh3d19, Sh3kbp1, Sh3tc1, Shank2, Sharpin, Shb, Shmt1, Shpk, Shroom2, Shroom3, Siah1, Siah2, Sik1, Sik2, Sik3, Simc1, Sin3a, Sipa1l2, Sirt5, Sirt7, Six3, Skic3, Slain2, Slc10a3, Slc12a7,
Slc13a4, Slc15a3, Slc16a12, Slc16a3, Slc17a3, Slc18a1, Slc19a1, Slc1a4, Slc1a5, Slc20a2, Slc22a23, Slc25a12, Slc25a14, Slc25a21, Slc25a25, Slc25a32, Slc25a33, Slc25a36, Slc25a44, Slc25a46, Slc25a48, Slc25a51l1, Slc26a1, Slc28a2, Slc29a3,
Slc2a13, Slc2a6, Slc2a9, Slc30a1, Slc30a5, Slc30a6, Slc35a3, Slc35a4, Slc35b2, Slc35b4, Slc35c1, Slc35f6, Slc37a1, Slc38a2, Slc38a3, Slc38a6, Slc38a7, Slc38a9, Slc39a11, Slc39a3, Slc39a6, Slc39a7, Slc44a1, Slc44a4, Slc45a4,
Slc46a3, Slc4a1ap, Slc52a2, Slc6a4, Slc6a9, Slc7a6, Slc7a7, Slc9a6, Slco3a1, Slf2, Slfn2, Slfn3, Slfn5, Slfn9, Slmap, Sltm, Slu7, Slx1b, Smad1, Smad3, Smad4, Smad5, Smad7, Smap1, Smap2,
Smarca2, Smarcad1, Smarcal1, Smarcd2, Smc3, Smc5, Smg8, Smim19, Smim24, Smlr1, Smn1, Smndc1, Smpd2, SMS-PS, Smtnl2, Smu1, Smurf2, Smyd2, Smyd3, Snrk, Snrnp48, Snrpb, Snrpb2, Snrpf, Snupn,
Snx10, Snx12, Snx15, Snx16, Snx17, Snx18, Snx2, Snx7, Soat1, Socs1, Socs3, Socs6, Sod2, Son, Sorbs1, Sorbs2, Sos1, Sos2, Sowahb, Sox10, Sox13, Sox6, Sp100, Sp140, Spa17,
Spag9, Sparcl1, Spart, Spast, Spata13, Specc1l, Sphk1, Sphk2, Spice1, Spidr, Spire1, Spp1, Sppl2b, Sppl3, Spring1, Spry1, Spryd4, Sptbn1, Sptbn2, Sptlc1, Sqle, Sqstm1, Srbd1, Add1, Srfbp1,
Srgn, Srp19, Srp68, Srpk2, Srpra, Srsf2, Srsf4, Srsf6, Srxn1, Ssb, Ssbp1, Ssh2, St3gal4, St3gal6, St6galnac2, St6galnac4, Stag2, Stambp, Stard13, Stard4, Stard5, Stat3, Stau2, Stbd1, Steap1,
Steap2, Steap3, Steap4, Stim2, Sting1, Stk24, Stk35, Stk38l, Stom, Stra6, Strip1, Strn, Stx3, Stx4, Stx5, Stxbp1, Stxbp3, Stxbp5, Stxbp6, Sub1, Suds3, Sugct, Sugp1, Sugt1, Sult1e1,
SUPT16, SUPT3, Supt5-rs1, SUPT6, Surf6, Sv2b, Svil, Svip, Svop, Swap70, Swsap1, Swt1, Sync, Syne1, Syne2, Synm, Synrg, Sys1, Szt2, Tab1, Tab3, Tacc1, Tacc2, Tacr1, Tada1,
Tada2a, Tada2b, Taf11l1, Taf4, Taf5, Tafa5, Tagap, Tagln, Tagln2, Tank, Taok3, Tap1, Tas2r119, Tasor, Tasor2, Tbc1d10c, Tbc1d14, Tbc1d17, Tbc1d2, Tbc1d23, Tbc1d25, Tbc1d31, Tbc1d9, Tbcc, Tbccd1,
Tbcel, Tbk1, Tbkbp1, Tbl2, Tbp, Tbpl1, Tbx3, Tbxas1, Tc2n, Tceal1, Tceanc2, Tcf20, Tcf7, Tcf7l1, Tcf7l2, Tchp, Tcp11l2, Tdg, Tdo2, Tead1, Tec, Tecpr2, Tef, Tefm, Tent2,
Tent4a, Tent4b, Tent5a, Tent5c, Terf2, Terf2ip, Tesk2, Tet3, Tex30, Tfap4, Tfb1m, Tfcp2, Tfec, Tfg, Tfip11, Tfpi, Tfpt, Tfrc, Tgfb1, Tgfbr1, Tgm2, Tgm3, Tgs1, Thap11, Thap3,
Thbd, Them4, Thnsl1, Thoc5, Thrb, Thrsp, Thumpd1, Thumpd3, TIC1, Ticam1, Tifa, Timm29, Timp1, Timp2, Timp3, Tinagl1, Tinf2, Tiparp, Tiprl, Tirap, Tjp1, Tjp2, Tk1, Tlcd3a, Tlcd4,
Tle1, Tle2, Tle3, Tlk1, Tlk2, Tlnrd1, Tlr1, Tlr2, Tlr4, Tlr7, Tlr8, Tm2d3, Tmcc1, Tmcc3, Tmco4, Tmco6, Tmed7, Tmem100, Tmem106a, Tmem11, Tmem115, Tmem120a, Tmem131, Tmem132e, Tmem140,
Tmem164, Tmem168, Tmem17, TMEM170, Tmem177, Tmem185b, Tmem186, Tmem252, Tmem260, Tmem268, Tmem33, Tmem39a, Tmem39b, Tmem62, Tmem64, Tmem69, Tmem87b, Tmem88, Tmem97, Tmlhe, Tmpo, Tmtc1, Tmub1, Tnfaip3, Tnfaip8l1,
Tnfaip8l3, Tnfrsf11b, Tnfrsf12a, Tnfrsf14, Tnfrsf1a, Tnfsf13, Tnfsf9, Tnip2, Tnrc6a, Tnrc6b, Tnrc6c, Tns2, Tnxb, Tob1, Tob2, Toe1, Togaram1, Tollip, Tom1, Tom1l1, Tomm70, Topbp1, Topors, Tor1a, Tor1aip2,
Tor1b, Tor3a, Tox4, Tp53bp2, Tp53inp1, Tp53inp2, Tp53rka, Tpd52l2, Tpm4, Tpp2, Tppp, Tpr, Tpra1, Tprn, Tpst1, Tra2a, Trabd, Trabd2b, Tradd, Traf1, Traf3ip2, Traf4, Traf6, Trak1, Trak2,
Trappc10, Trappc13, Trappc6a, Trappc8, Trib3, Trim11, Trim14, Trim2, Trim23, Trim25, Trim26, Trim27, Trim28, Trim3, TRIM30E-PS1, Trim32, Trim33, Trim36, Trim41, Trim47, Trim5, Trim65, Trim8, Trio, Trip10,
Trip11, Trip4, Trmt10b, Trmt10c, Trmt1l, Trps1, Trub2, Tsc1, Tsc22d1, Tsc22d2, Tsc22d3, Tshz1, Tshz2, Tsku, Tslig2, Tsnax, Tspan12, Tspan3, Tspan33, Tspo, Tspyl1, Tspyl4, Tsr3, Tssc4, Tst,
Tstd3, Ttc14, Ttc17, Ttc23, Ttc27, Ttc33, Ttc4, Ttc7a, Tti2, Ttpal, Tuba4a, Tubb2a, Tubb4b, Tubb5, Tubg1, Tut1, Tut4, Tut7, Twnk, Txlna, Txlng, Txndc11, Txndc9, Txnl1, Tyk2,
Tyrobp, Tysnd1, Tyw1, Tyw2, Tyw3, U2af1, U2surp, Uaca, Uba6, Ubac1, Ubap1, Ube2d1, Ube2g2, Ube2h, Ube2j2, Ube2z, Ube3a, Ube3al1, Ubfd1, Ubiad1, Ubl7, Ublcp1, Ubn1, Ubqln2, Ubr2,
Ubr4, Ubr5, Ubr7, Ubtd2, Ubtf, Ubxn8, Uchl5, Uck1, Uckl1, Ufl1, Ugcg, Uhrf2, Ulk1, Umps, Unc50, Unc5cl, Upf2, Upp1, Uqcc4, Urad, Urb2, Urgcp, Uros, Usb1, Usf1,
Usf2, Usf3, Usp1, Usp10, Usp2, Usp3, Usp30, Usp32, Usp33, Usp34, Usp36, Usp38, Usp39, Usp42, Usp47, Usp54, Usp6nl, Usp7, Uspl1, Utp15, Utp23, Utp3, Uvrag, Uxs1, Vamp1,
Vangl1, Vars2, Vasn, Vasp, Vav2, Vcan, Vcf2, Vcl, Vcpip1, Vegfa, Vezf1, Vhl, Vim, Vipas39, Virma, Vps13b, Vps13d, Vps18, Vps26b, Vps33a, Vps37a, Vps45, Vps53, Vps72, Vrk1,
Vsig10, Vta1, Vti1a, Wapl, Wars1, Wars2, Wasf1, Washc1, Washc4, Wasl, Wdfy1, Wdfy2, Wdr11, WDR20RT, Wdr3, Wdr33, Wdr37, Wdr43, Wdr44, Wdr48, Wdr53, Wdr74, Wdr75, Wdr81, Wdr82,
Wdr89, Wfdc3, Whamm, Wnk1, Wnt2, Wrap53, Wrap73, Wrn, Wrnip1, Wsb1, Wwc1, Wwc3, Xab2, Xbp1, Xcl1, Xiap, Xkr8, Xpo1, Xpo6, Xpo7, Xrcc1, Xrn1, Xrn2, Xylb, Xylt2,
Ybx3, Yeats2, Ylpm1, Ythdc1, Ythdf1, Ythdf2, Ythdf3, Yy1, Zap70, Zbtb1, Zbtb10, Zbtb11, Zbtb18, Zbtb20, Zbtb22, Zbtb24, Zbtb34, Zbtb38, Zbtb39, Zbtb4, Zbtb42, Zbtb43, Zbtb44, Zbtb48, Zbtb5,
Zbtb6, Zbtb7a, Zbtb7b, Zbtb8a, Zc3h14, Zc3h4, Zc3h6, Zc3hc1, Zcchc12, Zcchc14, Zcchc24, Zcchc3, Zdhhc1, Zdhhc14, Zdhhc18, Zdhhc23, Zdhhc4, Zdhhc7, Zeb2, Zer1, Zfand5, Zfc3h1, Zfhx3, Zfhx4, Zfp111,
ZFP114, ZFP133-PS, Zfp143, Zfp148, Zfp189, Zfp207, Zfp212, Zfp213, Zfp217, Zfp236, Zfp260, Zfp266, Zfp27, Zfp277, Zfp281, Zfp292, Zfp318, Zfp322a, Zfp324, Zfp330, Zfp347, Zfp354a, Zfp36l1, Zfp385b, Zfp395,
Zfp407, Zfp414, Zfp422, Zfp426, Zfp444, Zfp445, Zfp451, Zfp455, Zfp467, Zfp496, Zfp512, Zfp513, Zfp518a, Zfp518b, Zfp532, Zfp568, Zfp574, Zfp592, Zfp597, Zfp609, Zfp61, Zfp622, Zfp639, Zfp644, Zfp652,
Zfp654, Zfp655, Zfp672, Zfp68, Zfp688, Zfp692, Zfp697, Zfp703, Zfp704, Zfp717, ZFP740, ZFP750, Zfp764l1, Zfp770, Zfp771, Zfp772, Zfp787, Zfp788, Zfp800, Zfp830, Zfp84, Zfp846, Zfp865, Zfp869, Zfp870,
Zfp874b, Zfp878, Zfp90, Zfp958l1, Zfpl1, Zfpm1, Zfr, Zfx, Zfyve1, Zfyve21, Zfyve26, Zfyve9, Zgpat, Zhx1, Zhx2, Zkscan1, Zkscan3, Zkscan5, Zmat1, Zmiz1, ZMIZ1OS1, Zmym1, Zmym2, Zmym4, ZNF32,
ZNF346, ZNF436, ZNF638, Znf846, Zng1a, Znhit3, Znhit6, Znrd2, Znrf1, Znrf3, Zscan10, Zscan12, Zscan20, Zscan21, Zscan26, Zswim1, Zw10, Zyg11b, Zzz3
